Organism: Mus musculus
Source: Enrichr library Disease Perturbations from GEO
Set type: genes differentially expressed in disease samples or models against controls
Resource: http://www.ncbi.nlm.nih.gov/geo/

Up-regulated or higher (308):
Cav1, Rplp1, Ift81, Ndufa9, Aurkaip1, Rnf34, Psmd1, Ndufa5, Schip1, Ubb-ps, Nsfl1c, Hp1bp3, Fabp3, Eif4a1, Miga2, Psme4, Vdac3, Ppp1ca, Mpi, Fxyd1, Gm13430, Rbbp7, Rpl8, BC003965, Calu,
Hspb7, Laptm4a, Gapdh, Asnsd1, Abhd1, Rpl4, Gstp1, Mt2, Uqcrb, Csnk1a1, Rpl34, Dnajc8, Adamts1, Gm12481, Rpl6, Map1lc3a, Txlnb, Rpl38, 3930401B19Rik, Cyb5a, Gpc1, Ldha, Sdhb, Zmpste24, Saraf,
Atp1b1, Fos, Ly6a, Uqcrc1, Chchd3, Eif3f, Amd1, Prdx6, Rps25, Tnfaip2, Hbb-b1, Fblim1, Dag1, Cluh, Cox7a1, Rbx1, Atp5mc2, Smim11, Fnta, Polr2b, Tcp1, Sod1, Slc25a3, Smyd1, Slc25a5,
Eif5a, Acadvl, Rps26, Cdc16, Ampd3, Cd81, Map7d1, Phb1, Kpna2, Polr2g, Abcd3, Gm5805, Tnks2, Ebag9, Osbpl1a, Pdlim3, Atp5mj, Dgat2, Slc16a1, Rabac1, Fitm1, Rpl10, Btbd1, Cep20, Pttg1,
Manf, Cox7a2, Acsl1, Ndufb5, E430024C06RIK, Ndufa11, Ckm, Pfkm, Rpl14, Ndufa8, Atp2a2, Eef2, Ppp2r5a, Rpl18, Spryd7, Dctn2, Tspan3, Rpl19, Hba-a2, Nedd8, Itgb1bp2, Tmem205, Tmem160, Elovl5, Mtfr1l,
Ndufs6, LOC100505088, Ndufb8, Cfl2, Bsg, Chchd2l2, Selenot, Hspb2, Egr1, Tnnc1, Echs1, Hadha, Rpl26, Ndufa3, Tfg, Gatd3a, Cox7a2l, Pdcl3, Slc25a11, Oaz1-ps, Cmya5, Vdac1, Chmp5, Ldhb, Hspd1,
Htra1, Mccc1, Morf4l1, Myh7, Sncb, Timmdc1, Mrpl46, Nek9, Phb2, Atp5f1a, Atp5me, Smpd1, Idh3g, Tomm5, Fhl1, Trap1, Arhgef12, Tma7, Nedd4, Prdx2, Trim17, Uros, Atp1a1, Myom1, Mrpl48,
Hspa5, 1200015M12Rik, Tmem50b, Ptms, Ppp1r3c, RAB1, Antxr2, Ubr3, Rpl27, Rbpms2, Rps3a1, Cish, Ube2g1, Plpbp, Ndrg2, Grcc10, Zfp706, Pdha1, Prelid3a, Tmx1, Ccng1, Ppia, Atp5f1d, Ubl4a, Acadl,
Hibadh, Tuba1b, Mrfap1, Nr4a1, Clic4, Scand1, Sf3b3, Ppp2r1a, Ehd4, Xbp1, Tcl1b3, Rps15a, Prkag1, P4hb, Vdac2, Isca1, Oaz1, Atf3, Cdc42, Cox6a2, 2310061I04Rik, Nfe2l1, Coq7, Hadhb, Picalm,
Pln, Tpt1, Slc2a4, Hrc, Klhl7, Hemk1, Aamp, Ptges3, Rcan2, Prdx5, Sun2, Tmem230, Atp5mc1, Rgs2, Mff, Pnpla2, Coxfa4, Crip1, Trappc3, Pdk4, Cs, Myom2, Tspan9, Pptc7, Idh3a,
Mybpc3, Psap, Myoz2, Msra, Mgst3, Ssr3, Emc2, Hspb8, Emc3, Tff1, Naa20, Fmc1, Gabarap, Dynll2, Irs1, Plekha1, Idh1, Etfb, Trp53inp2, Rps5, Capzb, Gpr162, Atp5po, Hacd1, Oaz2,
Pdhb, Gdpd3, Rps15, Psmd8, Rprd1a, Myl2, Gm4076, Eef1a1, Ank, Stard10, Hspe1, Uqcr11, Idh2, Vcp, Rps6-ps4, BC026585, Ywhah, Fyco1, Nudt4, Ctsd, Tmem126a, Mtfp1, Got2, Gm11702, Nrap,
Uqcrc2, Kifc3, Morf4l1-ps1, Spop, U2af2, Polr2i, Svil, Clptm1

Down-regulated or lower (292):
Acaa2, Acadm, Aco2, Acot13, Acta1, Actb, Actc1, Actn2, Aifm1, Akr1a1, Akr1e1, Aldoa, Alpk3, Anapc13, Ankrd1, Anxa1, Apoe, Apool, Arpc2, Arpc5l, Asb5, Atp5f1b, Atp5f1c, Atp5f1e, Atp5mc3,
Atp5mf, Atp5mk, Atp5pb, Atp5pd, Atp5pf, B2m, Bcat2, Bex3, Cacna1c, Calm1, Ccn2, Cct6a, Chchd10, Chchd2, Ciao2b, Ckmt2, Clk1, Clta, Comt, Cops4, Coq9, Coro6, Cox5a, Cox5b, Cox6b1,
Cox8b, Cpe, Crip2, Cryab, Csrp3, Cst3, Ctdsp1, Ctnna1, Ctnnb1, Cyc1, Dbi, Dcn, Ddt, Dap3, Dmpk, Dstn, Dynlrb1, Ech1, Edf1, Eef1b2, Egln1, Eif1, Eif1b, Eif3i, Eif4ebp1,
Eno3, Ero1a, Etfdh, Fabp4, Fam162a, Fdx1, Fgf1, Fh1, Fhl2, Fhod3, Fkbp8, Flot1, Foxf1, Ftl1, Gcsh, Gja1, Glul, Cycs, Gm10221, Gm10268, Gm10709, Gm12191, GM3601, Gm6402, Gm6788,
Gm8225, Gnai2, Got1, Gpx4, Grb14, Grsf1, Gsk3a, Gsn, Gstm1, H3f5, Hadh, Higd2a, Hint1, Hipk3, Hnrnpa2b1, Hnrnph1, Hspa8, Ifitm3, Iigp1, Inpp5a, Iscu, Bri3, Klhl9, Lamb2, Lims2,
Lmo7, Lmod2, LOC100505293, LOC630855, Lpl, Lsm14b, Lsm4, Mdh1, Mdh2, Mgp, Mid1ip1, Mif, Mpc1, Mpc2, Mrpl12, Mrpl30, Mrpl39, Mrps24, Mrps28, Msantd4, Mybbp1a, Myl12a, Myl3, Myzap, Ndufa1,
Ndufa12, Ndufa13, Ndufa7, Ndufab1, Ndufb10, Ndufb11, Ndufb3, Ndufb4, Ndufb6, Ndufb7, Ndufb9, Ndufc1, Ndufs1, Ndufs2, Ndufs3, Ndufs5, Ndufv2, Neat1, Nnt, Nppa, Nudt2, Nxf1, Ogdh, Oxct1, Pam16,
Park7, Parm1, Pcolce, Pdcd5, Pde4dip, Pebp1, Pfn1, Pgam2, Pgm2, Phpt1, Pink1, Pkig, Pltp, Pmpcb, Pomp, Ppib, Prdx1, Prdx3, Prpf19, Prxl2b, Psma2, Psmb7, Psmc2, Ptgds, Ptma,
Puf60, Pygb, Pygm, Rack1, Rbbp4, Retreg1, Rhoa, Rhob, Rnaset2a, Rnf123, Rnf128, Rnf207, Rpl10a, Rpl13, Rpl17-ps10, Rpl17-ps9, Rpl22l1, Rpl23, Rpl24, Rpl27a, Rpl28, Rpl35, Rpl36, Rpl37a, Rpl37rt,
Rpl39, Rpl3l, Rplp0, Rplp2, Rps10, Rps12, Rps13, Rps17, Rps18, Rps18-ps6, Rps2, Rps20, Rps23, Rps27a, Rps27rt, Rps28, Rps29, Rps3, Rps7, Rps8, Rsph3b, S100a1, Samd4, Cd36, Sdhc,
Sec61g, Selenop, Sem1, Serpinb6b, Serping1, Sh3glb1, Sirt2, Slc25a20, Slc25a4, Slc35f5, Smpx, Smyd2, Snx17, Sod2, Sqstm1, Stoml2, Suclg1, Sumo2, Tcap, Tgm2, Thap4, Timm23, Timm50, Tmbim6, Tmod1,
Tmsb4x, Tnni3, Tnnt2, Tpm1, Trim54, Ttll1, Tuba1a, Tuba4a, Txn1, Uqcrfs1, Usp2, Vim, Vldlr, Vti1b, Ybx3, Ywhae, Zfand6

Set: Arrhythmogenic Right Ventricular Cardiomyopathy C0349788 mouse GSE4120 sample 432
Study: GSE4120
